Organism: Homo sapiens
Source: CM4AI KOLF21J CRISPRi Gene Perturbation Atlas, Harmonizome

Up-regulated genes (268):
ATP2B3, ACHE, CPZ, AHSA1, LRRTM4, DEFB131B, BST1, HRG, MYEOV, FAM216B, PITRM1, EQTN, MPL, NFE2, GABRA1, PEG10, TMEM176B, GUCY1A1, KLK13, CLDN2, BTC, CFAP276, PTGER4, TDRD12, RABGAP1L,
TEDC1, GOLGA6L7, MAPT, MTPAP, GLUD2, OR5P3, WFDC8, MMS22L, GALP, ACSL5, DEPDC7, DCAF12L2, SIRPA, PWP1, PGA3, PARP9, SPATA31G1, HDHD5, DERPC, RPA4, CSNK2A2IP, TMEM33, MMP20, COL19A1, NPFF,
HBZ, SPI1, SUPT20HL1, EPHB3, RBM44, SPATA17, CGN, DOK2, TRPV5, PCDHB7, IGF2, HLA-DPA1, MYO1D, HNRNPA3, HRH4, GLB1L, OR2A12, ANKRD22, EDAR, P2RY8, PSMA5, RPS13, THEMIS, OPTC, TMEM71,
TLR1, BSND, SP100, C8orf48, C22orf42, TUBA3E, ADRA2A, NR1I3, KLK15, C1orf116, C9orf152, C4orf33, ZEB2, YPEL4, RTL9, FLVCR2, PRB3, NTF4, KIF12, TMEM41A, TAF7L, TRAPPC4, ABCC11, PHF20L1, AOC3,
UBXN11, SBK3, COL17A1, ST18, GTF2A1L, TGM3, PLEKHG7, ANKRD53, SOX10, MTAP, CACNA1S, TMF1, NDRG1, CHRNB4, OXCT2, FLI1, OR13G1, SLC25A32, SPINK1, MTX2, ZFP3, MC1R, UNC93A, MALL, RHAG,
THEM6, ARL11, C6orf62, SH2D5, CFAP54, KCNN4, INCA1, C18orf63, DECR1, NLRC4, ZNF750, PRSS21, LCN15, GCOM1, PDE1B, VCX3A, BTN1A1, SMIM41, PYY, SPMIP8, SYNJ1, ZFYVE21, TNFSF9, CHRNA1, TLDC2,
OR2A14, LOC124906010, CTAG2, DDX19B, FCRL5, AGR3, SPINK4, ADAMDEC1, ALOX15, TM2D1, ANXA10, GPAT2, MACC1, OOSP4A, HMGB1, FABP12, TNN, B3GALT2, CACNA1H, OR6C74, TMEM86B, TMEM40, CAMK2A, NPNT, C16orf46,
YIPF7, FOSB, SKIL, FAM221B, TRHR, C17orf113, STAP1, RBP5, MYOZ2, PRR22, ANKFN1, ZNF200, TDRD6, GPR171, TBX1, CCDC60, TBPL2, PABPC4L, TBC1D21, PTTG2, ZFP57, KIF18A, SLC47A2, XCL1, CFAP97D2,
FMO2, SIAH1, LOC122526780, ART4, ZBTB42, LYPD5, RELN, KCNK2, GPATCH4, TNFRSF19, CCNB3, REP15, HIGD1C, ALOX5AP, ATP13A1, CCDC27, PSMD13, SHE, BAHD1, PGAM2, PRKAG2, FAM181B, MS4A12, RSPH1, IL18,
SCNN1B, CCDC178, DRD3, SPTLC1, TAS1R1, SPDYE4, DUSP26, TAL2, ILDR2, PTPN22, F7, KLK6, IFIT5, LIPH, RASGRP4, PCDHGB1, WDR44, PVRIG, CYP2C8, TGM2, BACE2, CRYGB, EPHA10, CYP1B1, DLX3,
KCNJ1, AWAT1, MORC1, TMOD4, IL19, CDHR5, IRF7, PON3, GDA, MUC5B, CCDC158, INTS10, IGIP, SH2D7, DDC, MEI1, CFAP141, PLCL1

Silenced gene: ANKRD23
